Organism: Homo sapiens
Source: Enrichr library MCF7 Perturbations from GEO
Set type: genes differentially expressed in MCF7 cells after a perturbation
Resource: http://www.ncbi.nlm.nih.gov/geo/

Up-regulated or higher (280):
ACOX2, ADAMTSL5, ADORA1, ALDH3B1, ALDOC, AMD1, ANKRD33, APOA1, ARMCX6, ASB13, ASCL1, ATAD2, ATP4A, AUNIP, AURKB, B4GALT1, BFSP2, BRI3BP, BTG3, BYSL, CAD, CALB2, CALCR, CCDC117, CCM2L,
CCNA1, CCNA2, CCNE2, CCT2, CD58, CDC25A, CDC45, CDCA5, CDCA7, CDKN3, CELSR2, CEMIP2, CENPK, CENPL, CENPN, CENPO, CENPS, CHEK1, CHPT1, CHST8, CLIC3, CLPSL2, COA7, CTNNAL1, CTPS1,
CTSD, CXCL12, CXXC5, CYP1B1, CYP26B1, CYP4F11, DCAF16, DDIAS, DDX10, DDX21, DEGS2, DHRS2, DOK7, DONSON, DTNA, E2F7, EEIG1, EGR1, EMG1, EPDR1, EXO1, FABP5, FAM25A, FBXO5, FCMR,
FCRLB, FDFT1, FEN1, FGFBP2, FHDC1, FHL2, FIRRM, FJX1, FKBP4, FOXC1, FSIP1, GAL, GARS1, GCLM, GEMIN5, GFRA1, GPRIN1, GREB1, H2AX, H4C3, HEY2, HJURP, HLA-DRB1, HLA-DRB5, HLA-DRB6,
HOXC4, HOXC6, HSPB8, HSPH1, IARS1, IDO2, IGFBP4, IL17RB, INSYN1, IPO4, IRS1, ITPK1, JAK2, JUN, KCNF1, KCNK6, KIF12, KIF14, KRT13, LHX4, LKAAEAR1, LMO1, LONRF1, LOXL3, LRIG1,
LRP8, LRR1, LRRC49, LYAR, LYRM1, MAD2L1, MAG, MCM4, MED24, MELK, MGP, MIR503HG, MIX23, MNS1, MRPL12, MRPS6, MTHFD1L, NAA15, NABP1, NAV2, NCAPG, NDC1, NEIL2, NHERF1, NIPAL1,
NLN, NMRK1, NOCT, NOP16, NPY5R, NR5A2, NREP, NRIP1, NUP155, OSTF1, P4HA2, PALS2, PAM, PAXX, PDGFRL, PDLIM3, PDSS1, PDZK1, PGR, PHLDA1, PIMREG, PITX1, PKIB, PKMYT1, PLAC1,
PLCG2, PLEK2, PLEKHH1, PNP, PODXL, PPFIA4, PPP2R2C, PRAG1, PRKCQ, PRMT3, PRSS23, PSMG1, PTGES, RAB30, RAB31, RAD51AP1, RAI14, RAPGEFL1, RBBP8, RBM24, RBM38, RBP7, RCL1, REEP6, RET,
RFC4, RHOD, RMI1, RPL29, RPL36A, RPRML, RPS7, RRM2, RRS1, SCNN1B, SERPINA1, SERPINA3, SFXN1, SFXN2, SGK3, SGO1, SIAH2, SLC25A15, SLC25A25, SLC27A2, SLC27A5, SLC3A2, SLC6A6, SLC7A2, SLC7A5,
SLCO2A1, SMOX, SMTNL2, SNCA, SNHG15, SNORA10, SNORD16, SOX3, SPC24, SPINK4, SPRED1, SPSB2, STMN1, SUN1, SUSD3, SYBU, SYNDIG1, TAGLN2, TENT5A, TFF1, TFF2, TFF3, TGIF2, TH, THBS1,
TIAM1, TIPARP, TIPIN, TLCD3A, TLN2, TMEM120B, TMEM170A, TMEM64, TNFRSF21, TOP2A, TPD52L1, TPM1, TRIP13, TSKU, TTK, TUBA3D, TUBA3E, TUBB2B, TUBB3, TUBB6, TYMS, UBE2T, UCHL3, UCHL5, UCK2,
UGT2B15, WWC1, YBX1, ZNF185, ZSWIM6

Down-regulated or lower (320):
ABCC5, ACAA2, ACSL3, ADCY6, ADIPOR2, AFAP1L2, ALDH3B2, ALDH4A1, AMT, ANXA2R, AOX1, APPBP2, ARHGAP32, ARHGAP39, ARHGEF37, ARHGEF6, ARID5B, ASAP3, ATOSA, ATP2A3, ATP2B1-AS1, ATP2C2, ATP6V0A1, ATP8B2, ATP9A,
BAG3, BAMBI, BATF, BCAR3, BCAS1, BCAS3, BICDL2, BIK, C17orf58, C1orf115, C1orf21, C9orf152, CA12, CABLES1, CASTOR3P, CCNG2, CD55, CDC42EP4, CDC42EP5, CDH1, CDKN1A, CEACAM6, CERS6, CGN, CGNL1,
CHGA, CHST15, CITED2, CKMT1A, CKMT1B, CMTM8, COMT, CORO2A, CRABP2, CRACDL, CRACR2B, CREB3L4, CREBRF, CRIP1, CSRNP1, CTDSP2, CXCR4, CYFIP2, DCAF4, DCP2, DDIT4, DHRS1, DKK1, DLK1, DOK4,
DRAM1, DYNLRB2, ECH1, ECHDC2, EFHD1, EFNA1, EFNB3, ELF3, EPHX2, EPN3, ERBB2, ERBB3, ERMP1, ESR1, ESYT2, EVI5L, FAM107B, FAM110B, FAM167A, FAM234B, FBN2, FBP1, FFAR2, FGFR4, FGGY,
FLOT1, FNBP1, FOXD2, GATA3, GBP2, GEM, GLCE, GLTP, GOLGB1, GPD1L, GPER1, GPR160, GRAMD1A, GRN, GSE1, GSTM1, GSTM3, H2AC18, H2AC25, H2AC6, H2BC21, H2BC5, H3C10, H3C11, H4C8,
HCAR1, HEBP1, HID1, HILPDA, HPS3, ID1, ID2, ID3, IGFBP5, IGSF3, INHBB, INPPL1, IRF1, IRF2BPL, IRF9, IRX3, IRX5, ISG15, ITGB5, ITPRIPL2, JUP, KATNIP, KDM5B, KHNYN, KIAA0513,
KIAA1217, KITLG, KLF9, KRT80, LDOC1, LILRB1, LITAF, LRATD2, LRP10, LRRC26, LYPD3, MAOA, MB, MBD6, MEF2D, MEG3, MGAT4A, MKNK2, MMP16, MT1F, MUC1, MVP, MXD4, MYLIP, MYOF,
NBPF10, NBPF9, NDRG1, NEDD4L, NEU1, NFIX, NIBAN2, NINJ1, NIPAL3, NOTCH3, NPEPL1, NPNT, NQO1, NRBP2, NVL, OAS2, OSBPL7, PACSIN1, PACSIN2, PAQR5, PBX1, PCDH18, PCED1B, PGM5, PHYKPL,
PIK3IP1, PINK1, PLBD1, PLCH2, PLEKHA6, PLEKHF1, PLEKHF2, PLGRKT, PLIN3, PMEL, PMP22, PNPLA7, PPFIBP2, PPT1, PRDM4, PROM2, PRPH, PRRT2, PRRT3, PRSS8, PSAP, PTK6, PVALB, PXMP4, PYROXD2,
RAB26, RAB40B, RAB5B, RAP1GAP, RBKS, RBL2, REEP5, RFX5, RHBDF1, RHOB, RIPOR1, RND1, RNF144B, RNF43, RPRM, S100A6, S100P, S1PR3, SACK1B, SAP18, SASH1, SDC1, SDC4, SELENBP1, SEMA3F,
SEMA4A, SERPINB1, SGCG, SGSM2, SH3GLB2, SIDT1, SIDT2, SLC12A2, SLC16A5, SLC25A29, SLC2A10, SLC44A2, SMAD3, SMAD6, SMPDL3A, SPANXA1, SPANXA2, SPANXB1, SPANXD, SPDEF, SPIRE2, SPRY1, SPTSSB, SSH3, ST6GALNAC2,
SUOX, SUSD2, SYT17, TACC1, TACSTD2, TAP1, TARP, TBATA, TBC1D9, TENM3, TFPI, TGFB3, TIMP3, TLE2, TM4SF1, TMC4, TMEM105, TMEM150A, TMEM150C, TMTC3, TNS3, TP53INP1, TRAK1, TRAK2, TRAM2,
TRIB3, TRIL, TRIM45, TSC22D3, TSPAN31, TSPAN9, TTC3, TUFT1, UBE2H, UBL3, UGT1A6, VTCN1, XAF1, YPEL3, YPEL5, ZBTB10, ZFHX3, ZG16B, ZNF217, ZNF467

Set: 1nM E2 + 40nM endoxifen 24 hours GSE27375 mcf7:496
Study: GSE27375
